# Promoter Capture Hi-C Contact GSE124463 1

Organism: Mus musculus
Source: Enrichr library RNAseq Automatic GEO Signatures Mouse
Set type: genes differentially expressed between conditions of a GEO RNA-seq study

Up-regulated or higher (250):
Acyp2 Phldb1 Atp9a Ccr2 Arhgap11a P4ha2 Vps41 Snx7 Skp1 Btg2 H4c6 Mpp1 Slc13a3 Agmo Mtnr1a Atox1 Fabp4 Vnn1 Clec5a Ctps1 Bhlhb9 Plin2 Pros1 Enc1 Cd93
Tor3a Galnt10 H1f1 Peds1 Ptafr Hprt1 Cd300lb H2bc9 Chchd6 Hexb Enpp2 Ech1 Abcb4 2810047C21Rik1 Srxn1 Slc5a6 Rad54b Gusb Wdr73 Cxcl10 Pgm1 H3c10 H4c18 Eci1 Ttc3
Jpt1 Pgm3 Tagln2 H3c8 Dio1 Nabp1 Rasgrp2 Mt2 Acadm Wwtr1 Crat Cd36 Myl12b Lcn2 Plin4 Micu2 Sele Spc25 Rcan1 Myo1c H4c11 Clec7a Plce1 H3c11 Orm2
Atf3 H3c3 Adgrv1 Raet1e Lgals1 Myo9b Ccl7 Cd81 Ppt1 Bdh1 Unc119 Kbtbd11 Acot13 Anxa5 Rexo2 Pnldc1 Sorbs1 Tlr13 Mcm6 Lrrc39 Ildr2 Endod1 Hk2 Rbl1 Saa1
Gdf3 Foxm1 Ifi27l2b Psap Entpd5 Treh Gpat3 Prc1 Ggct Scamp5 Slc16a7 Aldh1a7 Pepd Lpin2 Unc5b Chpt1 H3c15 Ifi204 Mrgprb11-ps Uck1 Cidea Mki67 Aldh3a2 Tceal8 Degs1l
Abcb1a Hycc1 Eeig1 Sparc Nln Stmn1 Mkrn2os Ccl2 Cidec Rbp1 Top2a Dusp3 Bcl2l14 Gal3st1 Aen Rbm24 Synj2 Ephx1 Tppp Pparg Plvap Antxr2 Il1rn Anxa2 Decr1
Themis Clec4e Slc25a20 Ldha Gpt2 Creg1 Pex11a Tpx2 Dlgap5 Sytl4 Fabp2 Lgals3 Tmem176a Abhd3 Tubb6 Rtn4 Stk38l Krt8 Chd1l Abcc3 Tmem120a Parpbp Tmem237 Uhrf1 Adora1
Fam107b Slc22a29 Sema5b Aldh3b3 Dusp22 Mpc1 Dtl Acnat2 Hexa Mknk2 Gpx4 Lyplal1 Lgals3bp Akr1a1 Msra Tpm2 Saa2 Aox1 Col3a1 Tmem176b Chi3l1 Atg4a Ugdh Khdrbs3 Limk1
Col1a2 Pigp H4c12 Mcm5 Col1a1 Spp1 Aurkb Fstl1 Hadh Thbs1 Steap4 Hp Mcm4 Pdlim2 Psd4 Plscr2 Osbpl3 Mfsd2a H2bc7 H1f5 Pdzrn3 Slc16a5 Fam25a Capg Paqr7
Loxl2 Relb Dsn1 Cyp3a59 Pole Gm9949 Agxt2 Col12a1 Ivns1abp Cxcl1 Ubd Raet1d Tlr12 H3c2 Mcm2 Cers6 Gpc1 Ucp2 Abcd2 Fez2 Slc47a1 Galk1 Col5a2 Ercc6l Clstn3

Down-regulated or lower (250):
0610030E20Rik, Abca2, Abca8a, Abcb10, Abcb11, Acaca, Acacb, Acp3, Adcy9, Adgrf1, Adgrl2, Adh6-ps1, Afmid, Ahsg, Als2, Ankrd33b, Ankrd52, Apom, Arhgap42, Arhgef10l, Arid2, Arl5b, Aspg, Atg13, Atg2b,
Atp4a, Atp8b1, Atrn, Avpr1a, BC029214, Bmp6, Bptf, C1ra, C8b, Cadm4, Camk1d, Card6, Carmil1, Casd1, Ccl28, Ceacam1, Cecr2, Ces2a, Ces3b, Ces4a, Cfap20dc, Cmtm6, Cnmd, Cobl, Coq8a,
Cps1, Cyp1a2, Cyp2c23, Cyp2c40, Cyp2c67, Cyp2c68, Cyp2c69, Cyp2c70, Cyp2u1, Cyp4a12a, Cyp4a12b, Cyp4f13, Cyp4f14, Cyp7b1, Dapk1, Ddi2, Disp2, Dkk4, Dlgap1, Dnajc7, Dpyd, Dsg2, Egfr, Elovl3, Elovl6,
Endog, Enpep, Entpd8, Ep400, Epb41l4b, Ern1, Ero1b, Exph5, F10, F7, Fabp5, Farp1, Fbxo21, Fermt2, Fga, Fgb, Fgd6, Fgg, Fn1, Foxn3, Fras1, Fzd5, Fzd7, G6pc1, Gabbr2,
Galc, Gba2, Gcat, Glra3, Gm21064, Gm2a, Gm38149, Gm7536, Gm8893, Gpc4, Grem2, Grm8, Gstp1, Hacl1, Hal, Hamp, Hhip, Hs3st3b1, Hsbp1l1, Hsd17b2, Hsd3b5, Igf1, Igfbp2, Il1rap, Ints6,
Ireb2, Irf6, Irs2, Kalrn, Kcnn2, Kdm3b, Keg1, Khsrp, Kyat1, Lepr, Lgr4, Lifr, Lipc, Lrp1, Lsr, Magi1, Maml1, Mast3, Mcc, Mlxipl, Mogs, Mpdz, Mr1, Msl2, Mup-ps20,
Mup3, Myo1b, Nat8, Nat8f1, Nat8f7, Ncoa2, Nf1, Nfix, Nox4, Cnp, Nr1d1, Nrbp2, Nrn1, Nsd3, Nudt7, Paics, Pard3b, Pcdh20, Pdcd4, Pde4b, Pde4c, Pdia5, Pgap1, Pkdcc, Pklr,
Pla1a, Plxnb1, Pnpla3, Ppargc1a, Prkd3, Prpf6, Ptpn3, Rassf8, Rd3, Pan2, Reck, Rhobtb3, Rmdn2, Rpl27a, Rpl28, Rps27, Rps28, S1pr1, Scamp1, Scap, Scd1, Sdc2, Sdc4, Selenbp2, Selenos,
Serpina12, Serpina9, Sertad2, Slc10a1, Slc22a30, Slc22a7, Slc44a1, Slc6a6, Slco2a1, Smad4, Smad9, Spata13, Spcs2, Sptbn2, Srd5a1, Srgap3, Srrm2, Tarbp1, Tbc1d15, Tle1, Tmem150a, Tmx4, Tnik, Tnrc18, Tomm40l,
Tpp2, Tprkb, Tpst1, Trhde, Tshz1, Tshz2, Tspyl4, Ttc6, Ubr2, Ugt2b1, Ugt2b38, Utp14a, Vegfa, Xirp1, Zbtb33, Zdhhc9, Zfhx4, Zfp110, Zfp236, Zfp318, Zfp395, Zfp707, Zhx3, Zmym2, Znrf3

Study: GSE124463
